CPC006 PL21 6H-BRD-K81473043-0.35
Homo sapiens, Enrichr library LINCS L1000 Chem Pert

Set type: genes differentially expressed after treatment with a drug or compound
Resource: https://clue.io/

Up-regulated or higher (77):
FNBP1 ITGB2 KAT8 GLOD4 SEC22B ARF4 HSPH1 IFI44L FUBP1 DICER1 BABAM2 ARL4A CTBP2 TRAF5 ATP1B2 AKAP13 BMP7 CDH6 HSP90B1 CENPC DECR2 GTF2I TRD BSPRY CACNA1D
ANXA2P1 ODAD2 FXR1 ITGBL1 EBF2 CTSZ ZNF79 EVA1B PDE4DIP NCOA3 CREBL2 MELK ZNHIT2 TSR3 ESR1 STAMBP SUB1 CORO1A KRAS ANKRD36BP2 ZNF783 GAA LILRB3 PCK2 BTG3
PPIB MAN2B1 IRS4 POLG2 KIAA0509 ZNHIT6 PHGDH ELL SMG7-AS1 PPIC ABHD6 MMP1 NREP PGRMC1 ZNF586 DVL1 DZIP1 ZDHHC6 ANXA2P2 ADGRB1 ZNF862 GAPDH PROM1 UBE3B IGHM
BAHD1 NCKAP1

Down-regulated or lower (78):
- AAGAB (alpha and gamma adaptin binding protein)
- ABCA4 (ATP binding cassette subfamily A member 4)
- ADAMTS7 (ADAM metallopeptidase with thrombospondin type 1 motif 7)
- AMPD1 (adenosine monophosphate deaminase 1)
- APBB2 (amyloid beta precursor protein binding family B member 2)
- APMAP (adipocyte plasma membrane associated protein)
- APOE (apolipoprotein E)
- ARHGAP35 (Rho GTPase activating protein 35)
- ASAP2 (ArfGAP with SH3 domain, ankyrin repeat and PH domain 2)
- ASMT (acetylserotonin O-methyltransferase)
- ATXN10 (ataxin 10)
- BBS4 (Bardet-Biedl syndrome 4)
- BCL6 (BCL6 transcription repressor)
- BMP3 (bone morphogenetic protein 3)
- BTD (biotinidase)
- CACNB2 (calcium voltage-gated channel auxiliary subunit beta 2)
- CAPG (capping actin protein, gelsolin like)
- CCKAR (cholecystokinin A receptor)
- CCL17 (C-C motif chemokine ligand 17)
- CCR9 (C-C motif chemokine receptor 9)
- CD164 (CD164 molecule)
- CDC14B (cell division cycle 14B)
- CDK2 (cyclin dependent kinase 2)
- CDO1 (cysteine dioxygenase type 1)
- CHMP6 (charged multivesicular body protein 6)
- CHRNG (cholinergic receptor nicotinic gamma subunit)
- CILP (cartilage intermediate layer protein)
- CPNE6 (copine 6)
- CRBN (cereblon)
- CREB1 (cAMP responsive element binding protein 1)
- DKC1 (dyskerin pseudouridine synthase 1)
- DNMT1 (DNA methyltransferase 1)
- EHMT1 (euchromatic histone lysine methyltransferase 1)
- EIF2B3 (eukaryotic translation initiation factor 2B subunit gamma)
- ENDOU (endonuclease, poly(U) specific)
- ENPP1 (ectonucleotide pyrophosphatase/phosphodiesterase 1)
- ERBB2 (erb-b2 receptor tyrosine kinase 2)
- ETF1 (eukaryotic translation termination factor 1)
- FAM149B1 (family with sequence similarity 149 member B1)
- FAM153A (family with sequence similarity 153 member A)
- FGA (fibrinogen alpha chain)
- FNDC3A (fibronectin type III domain containing 3A)
- GABRQ (gamma-aminobutyric acid type A receptor subunit theta)
- GFPT2 (glutamine--fructose-6-phosphate transaminase 2)
- GGCX (gamma-glutamyl carboxylase)
- GJB5 (gap junction protein beta 5)
- HHLA1 (HHLA1 neighbor of OC90)
- HLA-DRA (major histocompatibility complex, class II, DR alpha)
- HMBS (hydroxymethylbilane synthase)
- HS3ST1 (heparan sulfate-glucosamine 3-sulfotransferase 1)
- HSPA13 (heat shock protein family A (Hsp70) member 13)
- HTR5A (5-hydroxytryptamine receptor 5A)
- IGFBP1 (insulin like growth factor binding protein 1)
- IGFBP6 (insulin like growth factor binding protein 6)
- IGHM (immunoglobulin heavy constant mu)
- IL16 (interleukin 16)
- IREB2 (iron responsive element binding protein 2)
- JMJD7 (jumonji domain containing 7)
- KCNA3 (potassium voltage-gated channel subfamily A member 3)
- KCNK5 (potassium two pore domain channel subfamily K member 5)
- KIF22 (kinesin family member 22)
- KRT85 (keratin 85)
- LDB3 (LIM domain binding 3)
- LIMCH1 (LIM and calponin homology domains 1)
- MLX (MAX dimerization protein MLX)
- NFIB (nuclear factor I B)
- NPAT (nuclear protein, coactivator of histone transcription)
- NRF1 (nuclear respiratory factor 1)
- PDIA6 (protein disulfide isomerase family A member 6)
- PYGL (glycogen phosphorylase L)
- REX1BD (required for excision 1-B domain containing)
- SEC63 (SEC63 protein translocation regulator)
- SESN1 (sestrin 1)
- SPICE1 (spindle and centriole associated protein 1)
- SYNRG (synergin gamma)
- TMCC1 (transmembrane and coiled-coil domain family 1)
- TMEM230 (transmembrane protein 230)
- ZNF10 (zinc finger protein 10)
